# CPC006 NCIH1694 6H-geldanamycin-10.0

Organism: Homo sapiens
Source: Enrichr library LINCS L1000 Chem Pert
Set type: genes differentially expressed after treatment with a drug or compound
Resource: https://clue.io/

Up-regulated or higher (101):
- ABCD3 (ATP binding cassette subfamily D member 3)
- ACD (ACD shelterin complex subunit and telomerase recruitment factor)
- ACP1 (acid phosphatase 1)
- ADAM10 (ADAM metallopeptidase domain 10)
- ADH5 (alcohol dehydrogenase 5 (class III), chi polypeptide)
- ALDH18A1 (aldehyde dehydrogenase 18 family member A1)
- ALG8 (ALG8 alpha-1,3-glucosyltransferase)
- AP2S1 (adaptor related protein complex 2 subunit sigma 1)
- ASRGL1 (asparaginase and isoaspartyl peptidase 1)
- ATP2B2 (ATPase plasma membrane Ca2+ transporting 2)
- BSPRY (B-box and SPRY domain containing)
- BTF3P11 (basic transcription factor 3 pseudogene 11)
- C2CD5 (C2 calcium dependent domain containing 5)
- C5 (complement C5)
- CABP5 (calcium binding protein 5)
- CALM3 (calmodulin 3)
- CBLL1 (Cbl proto-oncogene like 1)
- CCL25 (C-C motif chemokine ligand 25)
- CD40 (CD40 molecule)
- CDH3 (cadherin 3)
- CDHR1 (cadherin related family member 1)
- CEP76 (centrosomal protein 76)
- CHST5 (carbohydrate sulfotransferase 5)
- CLEC16A (C-type lectin domain containing 16A)
- CNTN1 (contactin 1)
- COL8A2 (collagen type VIII alpha 2 chain)
- COMMD4 (COMM domain containing 4)
- CORIN (corin, serine peptidase)
- CTF1 (cardiotrophin 1)
- CYP2J2 (cytochrome P450 family 2 subfamily J member 2)
- CYP2W1 (cytochrome P450 family 2 subfamily W member 1)
- DCAF10 (DDB1 and CUL4 associated factor 10)
- DECR2 (2,4-dienoyl-CoA reductase 2)
- DICER1 (dicer 1, ribonuclease III)
- DMAC2 (distal membrane arm assembly component 2)
- DRD2 (dopamine receptor D2)
- DYNC2LI1 (dynein cytoplasmic 2 light intermediate chain 1)
- ENTREP3 (endosomal transmembrane epsin interactor 3)
- ERLIN1 (ER lipid raft associated 1)
- EXOSC4 (exosome component 4)
- FIS1 (fission, mitochondrial 1)
- FOXC2 (forkhead box C2)
- FOXRED2 (FAD dependent oxidoreductase domain containing 2)
- FRMPD1 (FERM and PDZ domain containing 1)
- GDI2 (GDP dissociation inhibitor 2)
- GRID2 (glutamate ionotropic receptor delta type subunit 2)
- GRIK1 (glutamate ionotropic receptor kainate type subunit 1)
- GYG1 (glycogenin 1)
- HSP90B1 (heat shock protein 90 beta family member 1)
- HSPH1 (heat shock protein family H (Hsp110) member 1)
- IGHM (immunoglobulin heavy constant mu)
- IL6ST (interleukin 6 cytokine family signal transducer)
- ITGA4 (integrin subunit alpha 4)
- JPT2 (Jupiter microtubule associated homolog 2)
- JUN (Jun proto-oncogene, AP-1 transcription factor subunit)
- KDM4A (lysine demethylase 4A)
- LIMK1 (LIM domain kinase 1)
- MAP2K2 (mitogen-activated protein kinase kinase 2)
- MEIS3P1 (Meis homeobox 3 pseudogene 1)
- MELK (maternal embryonic leucine zipper kinase)
- MNAT1 (MNAT1 component of CDK activating kinase)
- MTERF4 (mitochondrial transcription termination factor 4)
- MTMR7 (myotubularin related protein 7)
- MVB12B (multivesicular body subunit 12B)
- NBR1 (NBR1 autophagy cargo receptor)
- NCR3 (natural cytotoxicity triggering receptor 3)
- NPRL3 (NPR3 like, GATOR1 complex subunit)
- NR4A1 (nuclear receptor subfamily 4 group A member 1)
- NREP (neuronal regeneration related protein)
- NRP2 (neuropilin 2)
- P4HTM (prolyl 4-hydroxylase, transmembrane)
- PCBD1 (pterin-4 alpha-carbinolamine dehydratase 1)
- PCDH7 (protocadherin 7)
- PLSCR2 (phospholipid scramblase 2)
- PLXDC1 (plexin domain containing 1)
- PODXL (podocalyxin like)
- POLG2 (DNA polymerase gamma 2, accessory subunit)
- POLR3F (RNA polymerase III subunit F)
- PPCDC (phosphopantothenoylcysteine decarboxylase)
- PPP1R14B (protein phosphatase 1 regulatory inhibitor subunit 14B)
- PTGDR (prostaglandin D2 receptor)
- PTK2B (protein tyrosine kinase 2 beta)
- PTPRC (protein tyrosine phosphatase receptor type C)
- RENBP (renin binding protein)
- RFX1 (regulatory factor X1)
- RITA1 (RBPJ interacting and tubulin associated 1)
- RPA2 (replication protein A2)
- SLC27A3 (solute carrier family 27 member 3)
- SLC30A10 (solute carrier family 30 member 10)
- SLC38A7 (solute carrier family 38 member 7)
- SMYD3 (SET and MYND domain containing 3)
- SOD2 (superoxide dismutase 2)
- SPPL2B (signal peptide peptidase like 2B)
- SQLE (squalene epoxidase)
- SRC (SRC proto-oncogene, non-receptor tyrosine kinase)
- TAPBPL (TAP binding protein like)
- TBC1D1 (TBC1 domain family member 1)
- TPM1 (tropomyosin 1)
- TRIM13 (tripartite motif containing 13)
- VIPAS39 (VPS33B interacting protein, apical-basolateral polarity regulator, spe-39 homolog)
- ZNF586 (zinc finger protein 586)

Down-regulated or lower (44):
AFM, CASP3, EHMT1, CCL5, PGM1, BABAM2, TIPARP, TNFRSF21, HMBS, ARHGAP25, HLTF, LPGAT1, IGFBP1, ATXN1, HLF, CPNE3, CMPK1, ESRRA, IGFBP2, MMP1, ACTB, CYP2A7, CDK7, MTCL1, TBP,
BDH2, NR3C1, SLC25A16, EGFR, FZR1, CD24, NRCAM, ARHGAP22, DCPS, DYRK1B, DUSP1, APOE, INPP1, GAS1, ARHGAP19, API5, PLXND1, SKIC2, L3MBTL1
